Organism: Homo sapiens
Source: Enrichr library Proteomics Drug Atlas 2023
Set type: proteins whose abundance changes after treatment with a compound
Resource: https://www.nature.com/articles/s41587-022-01539-0

Up-regulated or higher (142):
- PDE8A (phosphodiesterase 8A)
- MFSD6 (major facilitator superfamily domain containing 6)
- ZNF639 (zinc finger protein 639)
- IQCJ-SCHIP1 (IQCJ-SCHIP1 readthrough)
- MYH15 (myosin heavy chain 15)
- IFT172 (intraflagellar transport 172)
- FBRSL1 (fibrosin like 1)
- VPS54 (VPS54 subunit of GARP complex)
- TNFRSF21 (TNF receptor superfamily member 21)
- ZNF518A (zinc finger protein 518A)
- TOMM5 (translocase of outer mitochondrial membrane 5)
- RTN4RL2 (reticulon 4 receptor like 2)
- CRTC1 (CREB regulated transcription coactivator 1)
- TSPAN31 (tetraspanin 31)
- ZNF729 (zinc finger protein 729)
- ZNF646 (zinc finger protein 646)
- POLR3H (RNA polymerase III subunit H)
- MBP (myelin basic protein)
- NDUFB8 (NADH:ubiquinone oxidoreductase subunit B8)
- RPL30 (ribosomal protein L30)
- CXXC5 (CXXC finger protein 5)
- SLC12A8 (solute carrier family 12 member 8)
- N4BP2L2 (NEDD4 binding protein 2 like 2)
- CCDC127 (coiled-coil domain containing 127)
- MT1E (metallothionein 1E)
- CASKIN1 (CASK interacting protein 1)
- SETD5 (SET domain containing 5)
- ARNT (aryl hydrocarbon receptor nuclear translocator)
- GOLGA4 (golgin A4)
- LYRM1 (LYR motif containing 1)
- IFT88 (intraflagellar transport 88)
- NEDD4 (NEDD4 E3 ubiquitin protein ligase)
- SGSH (N-sulfoglucosamine sulfohydrolase)
- RABAC1 (Rab acceptor 1)
- BCL2L12 (BCL2 like 12)
- G2E3 (G2/M-phase specific E3 ubiquitin protein ligase)
- AKAP6 (A-kinase anchoring protein 6)
- GNA12 (G protein subunit alpha 12)
- TRERF1 (transcriptional regulating factor 1)
- NAPB (NSF attachment protein beta)
- CBLC (Cbl proto-oncogene C)
- PEX7 (peroxisomal biogenesis factor 7)
- PET117 (PET117 cytochrome c oxidase chaperone)
- NPHP4 (nephrocystin 4)
- VCPKMT (valosin containing protein lysine methyltransferase)
- ZNF771 (zinc finger protein 771)
- CEP295 (centrosomal protein 295)
- MED22 (mediator complex subunit 22)
- VAMP2 (vesicle associated membrane protein 2)
- POLR3K (RNA polymerase III subunit K)
- GMPR (guanosine monophosphate reductase)
- PRKCG (protein kinase C gamma)
- ZNF217 (zinc finger protein 217)
- MMACHC (metabolism of cobalamin associated C)
- UNC5B (unc-5 netrin receptor B)
- PKD2 (polycystin 2, transient receptor potential cation channel)
- DZIP3 (DAZ interacting zinc finger protein 3)
- MRNIP (MRN complex interacting protein)
- PFDN4 (prefoldin subunit 4)
- IRF2 (interferon regulatory factor 2)
- SH3TC1 (SH3 domain and tetratricopeptide repeats 1)
- CUTA (cutA divalent cation tolerance homolog)
- FBXL3 (F-box and leucine rich repeat protein 3)
- SLC39A10 (solute carrier family 39 member 10)
- ZFX (zinc finger protein X-linked)
- KLHL8 (kelch like family member 8)
- MED8 (mediator complex subunit 8)
- GTSF1 (gametocyte specific factor 1)
- PXDN (peroxidasin)
- CDC25B (cell division cycle 25B)
- TPM2 (tropomyosin 2)
- ABHD2 (abhydrolase domain containing 2, acylglycerol lipase)
- MRPS7 (mitochondrial ribosomal protein S7)
- ZNF227 (zinc finger protein 227)
- TFAP4 (transcription factor AP-4)
- CCDC97 (coiled-coil domain containing 97)
- CDR2 (cerebellar degeneration related protein 2)
- LIPA (lipase A, lysosomal acid type)
- DUSP6 (dual specificity phosphatase 6)
- MCFD2 (multiple coagulation factor deficiency 2, ER cargo receptor complex subunit)
- TADA2B (transcriptional adaptor 2B)
- TEC (tec protein tyrosine kinase)
- DHRS13 (dehydrogenase/reductase 13)
- ZDHHC18 (zDHHC palmitoyltransferase 18)
- DNAH5 (dynein axonemal heavy chain 5)
- ZBTB3 (zinc finger and BTB domain containing 3)
- KLF4 (KLF transcription factor 4)
- MAN2A2 (mannosidase alpha class 2A member 2)
- ESRRA (estrogen related receptor alpha)
- CALU (calumenin)
- FNTB (farnesyltransferase, CAAX box, subunit beta)
- DEPDC1B (DEP domain containing 1B)
- FAT4 (FAT atypical cadherin 4)
- ACTR3B (actin related protein 3B)
- ZNF22 (zinc finger protein 22)
- BCL10 (BCL10 immune signaling adaptor)
- ANKRD40 (ankyrin repeat domain 40)
- NUS1 (NUS1 dehydrodolichyl diphosphate synthase subunit)
- FAM241A (family with sequence similarity 241 member A)
- ZFYVE21 (zinc finger FYVE-type containing 21)
- ZNF440 (zinc finger protein 440)
- SP100 (SP100 nuclear body protein)
- BNIP2 (BCL2 interacting protein 2)
- JMJD8 (jumonji domain containing 8)
- ZNF317 (zinc finger protein 317)
- MTSS2 (MTSS I-BAR domain containing 2)
- DOLPP1 (dolichyldiphosphatase 1)
- PALM3 (paralemmin 3)
- ROBO3 (roundabout guidance receptor 3)
- CREB3L2 (cAMP responsive element binding protein 3 like 2)
- MDP1 (magnesium dependent phosphatase 1)
- HIRA (histone cell cycle regulator)
- ANKRD13A (ankyrin repeat domain 13A)
- NEBL (nebulette)
- ATAD5 (ATPase family AAA domain containing 5)
- KLK6 (kallikrein related peptidase 6)
- FZD2 (frizzled class receptor 2)
- STK33 (serine/threonine kinase 33)
- PHYKPL (5-phosphohydroxy-L-lysine phospho-lyase)
- SCARA3 (scavenger receptor class A member 3)
- ZUP1 (zinc finger containing ubiquitin peptidase 1)
- UNC13A (unc-13 homolog A)
- VSNL1 (visinin like 1)
- NDUFA3 (NADH:ubiquinone oxidoreductase subunit A3)
- MROH6 (maestro heat like repeat family member 6)
- TYSND1 (trypsin like peroxisomal matrix peptidase 1)
- NES (nestin)
- HSPA12B (heat shock protein family A (Hsp70) member 12B)
- FAM8A1 (family with sequence similarity 8 member A1)
- MED29 (mediator complex subunit 29)
- EFCAB7 (EF-hand calcium binding domain 7)
- PPP1R2B (PPP1R2 family member B)
- ZNF689 (zinc finger protein 689)
- LCORL (ligand dependent nuclear receptor corepressor like)
- ZNF335 (zinc finger protein 335)
- TMEM9 (transmembrane protein 9)
- TPM3 (tropomyosin 3)
- HPS1 (HPS1 biogenesis of lysosomal organelles complex 3 subunit 1)
- RBX1 (ring-box 1)
- HMGN2 (high mobility group nucleosomal binding domain 2)
- AP5M1 (adaptor related protein complex 5 subunit mu 1)
- CDPF1 (cysteine rich DPF motif domain containing 1)

Down-regulated or lower (141):
ABHD17C ADCY9 ADM AGPAT4 ALMS1 APPL2 ARHGEF40 ATP9A BAIAP2 BLOC1S3 BMPR1A CASP9 CASZ1 CCND3 CCNDBP1 CELSR3 CHN1 CHST15 CKM CLASP1 CLCN2 CPN1 CTHRC1 CYB5D2 CYP1A1
CYP4F11 DCAF12 DEAF1 DNLZ ENGASE ENPP5 EPM2AIP1 ERO1B ETS2 EYS FANCE FBXL15 FBXL20 FER1L5 FGFR1OP2 FUNDC1 GAS2L1 GMDS GNAZ GNPTG GTPBP8 HCFC2 HMGCS1 HOMEZ HSPA8
HSPBAP1 IFIT3 IFRD1 IGFBP3 KCNK5 KCTD18 KIAA0825 KMT2B KMT5C KSR2 LEPROTL1 LRP1 LSM1 MACC1 MADD MAN2C1 MARCHF5 MTUS2 NBEA NCKAP5L NDFIP2 NFKBIL1 NHSL1 NR1D2 NR2F6
NTAN1 OGDHL PHLDA3 PIP4P2 PLSCR3 PPP1R15A PPP1R3D PPP2R2D PRAF2 PRR36 PSMB10 RAP1B RCAN1 RITA1 RNF13 RNF170 RNFT2 ROGDI RPGR RPP21 RPS26 SARDH SASH1 SAXO6 SDCCAG8
SERPINE1 SERPINI1 SGK3 SLC16A6 SLC1A1 SLC25A26 SLC25A37 SLC29A2 SLC43A2 SLC49A4 SLC67A1 SNX13 SNX25 SPRYD3 STAB1 SUCO TAF1B TAPT1 TBC1D20 TCIRG1 TEP1 TINAGL1 TMEM135 TMEM64 TNS2
TOMM40L TRIM62 TXNRD3 UBE2W UBN2 ULBP1 USP53 VIM VTN WASHC3 YPEL5 ZC4H2 ZHX3 ZNF444 ZNF446 ZNF567

Gene list: HPGDS-In1
